Set: BE-42-WI29_0.1uM
Species: Homo sapiens
Database: Harmonizome dataset NIBR DRUG-seq U2OS MoA Box Gene Expression Profiles
Description: Dose=0.1uM, Flumazenil, GABA(A) BZ Site Receptor Antagonists targeting GABRA1, GABRA2, GABRA3, GABRA4, GABRA5, GABRA6, GABRB1, GABRB2, GABRB3, GABRD, GABRE, GABRG1, GABRG2, GABRG3, GABRP, GABRQ (Novartis, 3373)
Link: https://pubchem.ncbi.nlm.nih.gov/compound/3373
Set type: drug perturbation
Association: gene-drug perturbation associations by differential expression of gene following drug perturbation
Measurement: gene expression by RNA-seq

Increased expression (16):
- APRT (adenine phosphoribosyltransferase)
- SERP1 (stress associated endoplasmic reticulum protein 1)
- RPL31 (ribosomal protein L31)
- PSMD12 (proteasome 26S subunit, non-ATPase 12)
- TIMM44 (translocase of inner mitochondrial membrane 44)
- RPLP1 (ribosomal protein lateral stalk subunit P1)
- RPL23 (ribosomal protein L23)
- ELOB (elongin B)
- RPLP2 (ribosomal protein lateral stalk subunit P2)
- RPL28 (ribosomal protein L28)
- C19orf33 (chromosome 19 open reading frame 33)
- AP1S1 (adaptor related protein complex 1 subunit sigma 1)
- PHPT1 (phosphohistidine phosphatase 1)
- RNASEH2C (ribonuclease H2 subunit C)
- SH2D4B (SH2 domain containing 4B)
- PPDPF (pancreatic progenitor cell differentiation and proliferation factor)

Decreased expression (6):
BFAR, MARK4, SPACA6, HLA-B, CKB, MAGED1
